# P2RY2 knockdown 96h MCF7

Organism: Homo sapiens
Source: Enrichr library L1000 Kinase and GPCR Perturbations
Set type: genes differentially expressed after knockdown, knockout, mutation or overexpression of the named gene
Resource: https://clue.io/

Up-regulated or higher (300):
LZTS1 UBE3A ZNF471 TRPC2 ZNF41 SLC13A2 PLA2R1 EDA FGF18 TACR1 SPAG11B RGS6 FSCN2 GPX5 RAB40A H1-1 RARB CCDC93 RUNX1 NCAM1 LOC389906 PIN1P1 H2BC13 KIR2DS3 ENTREP2
MBL1P PPIL6 ADAMTS9 CRYGB SRC CDKN2D NEK1 DTNB KCNQ2 HSD17B14 NUDT7 POU6F1 PRDM8 ZNF780B KRT85 DKFZP434C153 MMP20 ACOX1 DLG4 LINC02249 DCLK2 MYF5 RUBCN ARSB VDAC1
ARHGEF38 CACNA1E MAP2K7 SEMA7A TCP11L1 NR1I2 ITGB3 BCL2L10 ANGPTL7 SPIN2A USP27X ADRA1A SCN7A SP3P OR3A2 RUNX2 PPP1R14D MUSK RAB6B DNAI4 FNDC11 BTG4 CLCN6 RAB27B CNR1
USP20 RNF17 SCN8A RAVER2 ARHGAP6 OSGIN2 SLC39A9 ZBTB44 ABCB9 LY6G6E SMG7-AS1 THRB MLLT1 HOXA7 TRMT1L PDE6G MOGAT2 ZNF343 RS1 PDE3A USP53 PIWIL2 HTR1D KRT8 CTAGE11P
CCT8L2 RBMXL2 INSL5 NAGLU TSGA10 NTN3 MAGEB4 VPS50 NRP2 PQBP1 ZXDB FETUB KCND3 OGFOD2 EPO MECOM ATG4A MR1 SLC25A4 CLDN6 L3MBTL1 WNT2B LINC01587 CNPY4 PDE11A
OSBPL7 CHST5 NSDHL DYRK1A STOML1 GEMIN8 FBXW10B TNP2 EPB41L4A-DT GALR1 MPL RAB30 ADARB1 SMAD6 DUOX1 DUX1 CNOT4 KANSL3 TP53BP1 SLC2A4 COL14A1 ZNF254 NAALADL1 CAPN11 GPR135
HTR7P1 B3GAT1 FOXB1 CRYBA4 MFAP3L ROM1 ZNF675 SEMG2 PDE1B ANP32CP EPB41L4A CCDC70 HERC3 TPT1 SPATA7 RBM12B-AS1 MMP19 ASMTL-AS1 PVT1 SEC14L4 ADGRB1 CWC25 C3orf36 ELOA2 ADCK2
SLC9A3 BCO1 SIGLEC8 PTPRJ OPRL1 PPP2R2B NR5A1 SEMA3D SGCD CCDC22 MSR1 SLC66A3 CHRND GPR50 DEFB126 GLRA1 PKNOX1 ZNF3 DRC11 ZNF362 DNAH9 RLBP1 ANKRD40CL FZD5 MCCC1
TAS2R16 DNAJC28 RCVRN TRPC5 P2RY1 KCNV2 PRX NFIX SLC8A1 ZNF749 LIMD1 DIAPH2-AS1 CABP2 COQ7 LIMK1 PCDHGA1 GLE1 PCDHGA3 ZNF79 PLCH1 BMP3 DLGAP1 CDH15 NR2C2 SLC4A5
TLE6 PRO2012 LOC92249 SLC9A2 DRD3 MAPK11 DVL2 ADAM7 CELA2B GAB1 CTCF HAND2 NDUFA8 OR1G1 APEX2 RNF121 B3GALT5 PMFBP1 GOLGA6A PDGFB PRDM16 UTS2 IGF2R ZNF484 PCDHA5
SLC35C1 ZNF273 AGFG2 EFNA2 AGRP CRISP1 HCRTR1 STAM2 GP9 GBX1 EXOSC1 KCNQ3 AIPL1 GPC1 TMEM106C LTB4R2 CDADC1 AP4M1 AFDN DYM FOXD3 APC HMGB1 SLC2A8 SNAPC5
TNFRSF13B FTL NR0B2 MAP1A ZNF440 ADGRD2 SNTB1 EPB41L5 ACOT8 UGP2 DOP1B FLCN ANKLE2 GRIP1 SPATA1 KDM4A GUCY2D HOXA2 DMP1 DOCK5 KCNJ4 GFRA3 RAPSN ELK1 CIITA

Down-regulated or lower (300):
A4GNT, AAAS, AARSD1, ABCC8, ABTB2, ACRV1, ACTG1, ADAM20, ADAMTS20, AIMP1, AKIRIN2-AS1, ALMS1, ALOX12B, ALOXE3, APBA2, AQP7, ARFGAP1, ARHGEF1, ARHGEF16, ARHGEF28, ARMH3, ASIC1, ATIC, B4GALT6, BMP8B,
CABP5, CACNA1S, CACTIN, CATSPERZ, CBLN1, CCDC144A, CCDC186, CCDC9, CCKAR, CCNI, CD5, CDC14A, CEP41, CEP97, CETN1, CHAT, CHRNB4, CIDEA, CLEC4A, CLUL1, CNGB3, CNR2, CNTN5, CNTNAP3B, COLQ,
COPE, COX10, COX16, CST8, CTDSPL, CXCR1, CYLC1, CYP2U1, DAO, DAXX, DCAKD, DENND6B, DEPDC5, DGCR5, DMC1, DNPH1, DRG2, DRICH1, DYNC1LI2, EEF1B2, EEF2, ELL, FAM13C, FAM224A, FAM66D,
FAM76A, FOXE3, GABRG3, GAS8-AS1, GH2, GHRHR, GLI2, GLRA3, GPATCH4, GPR173, GRIP2, GRK2, GSK3A, GSTT4, GTPBP1, GTPBP10, H2BC12, HAP1, HCG4B, HCRTR2, HNRNPA3P1, HSPA1L, HTATSF1, ICOS, IDI2-AS1,
IFNA2, IFNA21, IFNA4, IFNA7, IL11, IL17A, IL2, IL21, IL23A, IL3, IL36RN, IL37, IL4, IL5RA, IQCH, IRS4, ITGB1, ITGB5, KCNAB3, KCNB2, KCNH6, KCNIP2, KIAA0509, KIF24, KLF8,
KRI1, KRT9, KRTAP1-3, KRTAP4-7, KRTAP5-8, KRTAP5-9, KXD1, LDB3, LILRA6, LINC00837, LOC100130331, LOC100130741, LOC100131298, LOC100505960, LOC100507284, LOC51145, LOC80054, LRCH1, LRRC37BP1, LYPLA2P1, MADCAM1, MAGEC2, MAGOH2P, MAPK1IP1L, MASP1,
MAU2, MCF2, MECR, MED25, MIIP, MINAR1, MKRN2, MLNR, MOG, MRPS2, MSRA, MTNR1A, MTOR, MYO15A, MYOZ3, MYT1, NAG18, NCKIPSD, NEUROD4, NFKBIB, NMT2, NPHP1, ODAD2, ODF1, OPRM1,
OR1F2P, OR2B6, OR2S2, OR7E87P, PACC1, PAPPA2, PAX3, PAX4, PBOV1, PCDHA6, PCNX1, PCNX2, PELP1, PIGH, PKD1L1-AS1, PMCHL1, POM121L2, POU4F2, PPEF2, PPIA, PPP4R3B, PRAMEF10, PREX2, PRPF18, PSG11,
PURG, PYCR1, RAB28, RACK1, RARS2, RBM19, RBMY2FP, RFX3, RGSL1, RHO, RIPPLY3, RNASEH2B, RPAP2, RPL10, RPL11, RPL13P5, RPL24, RPL3, RPL34, RPL5, RPL7, RPS14, RPS16, RPS25, RPS28,
RPS3A, RPS6, RPS6KA6, RPS9, RTEL1, SEPTIN4, SIRPB1, SKAP1, SLC13A3, SLC19A4P, SLC22A11, SLC25A30, SLC34A1, SLC66A1, SLC7A10, SLC7A8, SLCO1A2, SMIM2, SNHG3, SNX29, SNX6, SPACA1, SPAM1, SPRYD7, SRCAP,
SSTR2, SSX3, ST18, ST7L, ST8SIA3, STAMBPL1, SYN3, TAF7L, TAP2, TAPT1, TBL1Y, TCF20, TCP11, TFAP4, TFF1, TFIP11, TLL2, TM9SF3, TRMO, TRMT1, TRPM3, TSPAN9, TSPY1, TUBA1B, TUT4,
UBASH3A, UBE2A, UBE2D4, URB2, USH2A, USP12, USP49, UTP18, VAMP7, VWA8, WDR4, WDR46, WNT8B, WSCD2, XIST, XKR8, XRCC6, ZBTB33, ZDHHC6, ZIC3, ZIC4, ZNF197, ZNF22, ZNF235, ZNF355P
